Gene set: STK36 knockdown 96h A549
Species: Homo sapiens
Database: Enrichr library L1000 Kinase and GPCR Perturbations
Set type: genes differentially expressed after knockdown, knockout, mutation or overexpression of the named gene
Resource: https://clue.io/

Up-regulated or higher (300):
ACAP2 ACOXL ADAM18 ADAM3A ADCY2 ADORA1 ADRA1A AGPAT3 AGPAT4 AIRIM ALK AMMECR1 AMOT ANGPTL8 ANKRD36 ANKRD36BP2 ANKS1B ANO3 ANP32CP ARHGAP28 ASGR1 AUNIP AVPR2 B3GALT1 BCAP29
BCO1 BPNT1 BTF3P11 BTN2A1 BTNL2 C22orf46P C5AR2 CA7 CACNA1C CACNB2 CAMK1G CCAR2 CCT8L2 CD84 CDC73 CEP295 CEP83 CFAP43 CFDP1 CLSTN2 CMKLR2 CNOT4 CNTN5 COPE CRX
CRYBA4 CRYBB1 CYP2A6 CYP2C19 CYP2C8 CYP39A1 DCLK2 DDR1-DT DLEC1 DLGAP4 DNAI4 DNAJC28 DPEP3 DRD3 EEF1AKMT3 ELL ERC2-IT1 ERN2 EVI5 EXOC6B EXOSC1 FAAP100 FAAP24 FAM182A FAM182B
FAM90A1 FBXO28 FBXO4 FGFR3 FKBP5 FLJ11292 FLT4 FOXD3 FOXK2 FRAS1 FSCN2 GABRA4 GABRG3 GAD2 GALK2 GAS8-AS1 GCM2 GDF15 GHSR GLG1 GLP1R GLRA3 GOLGA6A GOLGA8G GP5
GPALPP1 GPC5 GPR17 GPR22 GPR32 GPR63 GPR88 GRIK1 GRIP1 GRM7 GSTM1 H2AC13 H2AC15 H4C13 H4C7 H6PD HIP1 HIPK2 HLA-C HMHB1 HNRNPA3P1 HOXD12 HS3ST3B1 HTR1A HUNK
ICAM5 IDUA IFI16 IFNA14 IFNA2 IFT54 IGKV1-5 IGKV1D-8 IL12B IL17A IL18RAP IMP4 IMPG1 INE1 INKA2 INVS IQCE IQCK IQSEC2 ITIH1 JPH3 KCNIP1 KCNK13 KCNV1 KCNV2
KIAA0087 KIR2DL4 KIRREL1 KLHL4 KNL1 KRTAP4-7 LASP1 LILRP2 LINC00588 LINC01963 LOC100287483 LOC100507164 LOC1720 LOC220077 LOC257152 LOC647070 LPA LPAL2 LRRK1 MAD1L1 MAML3 MASP1 MAU2 MC3R MED9
MFAP1 MGC4859 MLLT1 MPIG6B MROH9 MSH4 MT4 MTAP MTCL2 MTOR MUSK MYB MYCNOS MYO1C MYO5A MYO7B NADSYN1 NLGN4Y NPHP1 NTN3 OCLM OLIG2 ONECUT1 OPRK1 OR2B6
OR2J2 OR2J3 OR2W1 OR3A2 OR7C1 OR7E19P OTUD7B PATJ PBX2 PCDH11X PCDH11Y PCDHB8 PCYT1B PDE12 PDE6A PDE6C PDX1 PF4V1 PHAF1 PIK3R3 PIK3R5 PKD2L2 PMCHL1 POU1F1 POU3F2
POU3F4 PPFIBP1 PRAMEF10 PRKN PRLR PRND PTGDR PTPN4 PTPRT PURG RAB40B RAB6B RAD54B RADX RASGRP2 RBMXL2 REG1B RFXANK RIMS1 RNF17 RREB1 SAT1 SBSPON SCN7A SEMG2
SERPINA3 SGCD SIGLEC8 SLC25A21 SLC2A11 SLC45A2 SLC4A5 SLC7A10 SNAPC4 SOX14 SPACA1 SPATA31F2P SRY STRN3 STXBP5L SV2B SYT12 TAF5L TAS2R13 TAS2R3 TBX6 THEMIS2 TIGD6 TMEM53 TMEM8B
TMOD2 TNP2 TRIM26 TRIM46 TRPC5 TSKS UPB1 VAV1 VPS53 WDR45B YES1 ZC3H3 ZNF234 ZNF254 ZNF345 ZNF355P ZNF442 ZNF446 ZNF467 ZNF471 ZNF492 ZNF500 ZNF770 ZNF80 ZNF839

Down-regulated or lower (300):
AACS ABCD4 ABCG4 ABHD10 ABHD17A ABR ABRAXAS2 ACADVL ACHE ACKR5 ADAM20 ADORA2B ADPGK ALKBH1 ALKBH4 ALOX15 ANAPC1 ANAPC13 ANK2 ANKRD26 AP2M1 APBB1 AQP2 ARHGEF5 ARK2N
ATF2 ATP6V0A1 ATXN10 ATXN7L1 BRAP BTK C11orf58 C14ORF56 C1orf35 C1QBP C6orf47 CACYBP CASD1 CBLB CCDC25 CCNB1IP1 CCT5 CDK13 CDK7 CDKL2 CEACAM4 CELA3A CEP85 CFAP74 CHAD
CHCHD7 CHFR CHRNA5 CHST10 CLCNKB CLTC CNGB3 CNPPD1 COASY COX10 COX8A CPNE7 CRTC1 CSTF2 CTAGE9 CTNNA3 CUL4B CUZD1 CXCR3 CYP2R1 CYP4F12 DAZAP2 DCAF7 DDC DDX1
DDX56 DEK DLG1 DNA2 DNAJB12 DPM2 DPYSL2 DPYSL4 DYRK1B E2F6 EBF2 EDAR EDC4 EDEM3 EIF2B1 EIF4EBP1 ENTREP3 ESPN FAM149B1 FANCC FASTKD4 FBN1 FBXO41 FEV FSHB
GABRR2 GDAP1 GEMIN7 GINS3 GLRX3 GMPPB GNAT3 GOLGA5 GOLGB1 GPC4 GPN3 HIPK3 HOXA2 HS6ST1 IPO7 KCTD17 KCTD2 KDM3A KDM5B KIF3C KIF5C KIR2DL5A KSR1 LAMTOR5 LBX1
LILRB4 LINC01565 LOC80054 LRCH1 LRRC20 LRRFIP2 LTA LYVE1 MACROH2A2 MADD MANBA MAP3K10 MAPK14 MBD3 MBD5 MBOAT7 MBTPS2 MFAP3 MID1 MIF MKS1 MPHOSPH10 MPI MRPL13 MRPS12
MSI1 MTA2 MTHFR MTMR1 MTNR1B MTRR MUC3A MVK MYBPC3 MYCBP2 MYD88 MYL4 MYO1B MYOD1 MYOZ1 NAAA NDUFB7 NECTIN1 NEUROD4 NGF NIPSNAP1 NKAIN1 NR3C1 NT5C NUBP2
NUP160 NUS1P3 OBSCN OPRL1 OR1F2P ORC2 OXA1L PAGR1 PANX1 PCBD1 PCNX2 PDE6G PDK2 PDSS1 PFN1 PGAM1 PHF10 PIGC PIGT PIWIL2 PLAC4 PLCB2 PLEKHA5 POLR2L POP5
PPARG PPP1R11 PPP1R17 PSAP PSD4 PSMB5 PSMB6 PSMD7 PTH1R PTPN14 PUS7L PYGL RAB3D RASSF1 RBBP7 RCAN2 RECQL5 RELA RFC5 RPL23A RPL41 RPLP1 RPN1 RPS15 RPS23
RPS24 RRM1 RUNX2 S100A3 SAR1A SCAND2P SCYL2 SGPL1 SH3BP1 SIRAL2 SKIC8 SLC11A2 SLC16A4 SLC18A1 SLC19A1 SLC25A38 SLC35B1 SLC5A5 SLC6A6 SLC7A8 SMAD6 SMG6 SPHK2 SPOP STK11
STOML1 STRADA STRN SYDE1 SYT2 TBC1D15 TBCE TBX4 TCEAL4 TEX264 TFRC THEM6 THOC1 TIAM1 TKT TMCO1 TMED1 TMEM109 TOE1 TPSG1 TRAFD1 TRBV10-2 TRIAP1 TRIM27 TRMU
TRPC4AP TSPAN9 TYMS UBP1 UBR7 USP8 VCPIP1 VPS26C VWA7 WASHC4 XBP1 YBX3 ZDHHC6 ZKSCAN8 ZMYM5 ZNF384 ZNF484 ZNF532 ZNF639 ZNF646 ZNF783 ZNF787 ZNHIT3 ZRSR2 ZWINT
